Gene list: LJP006 SKBR3 24H-HG-6-64-01-10
Species: Homo sapiens
Database: Enrichr library LINCS L1000 Chem Pert
Set type: genes differentially expressed after treatment with a drug or compound
Resource: https://clue.io/

Up-regulated or higher (114):
- ANXA1 (annexin A1)
- DSP (desmoplakin)
- F2RL1 (F2R like trypsin receptor 1)
- GABBR2 (gamma-aminobutyric acid type B receptor subunit 2)
- NR4A2 (nuclear receptor subfamily 4 group A member 2)
- MT1E (metallothionein 1E)
- MICB (MHC class I polypeptide-related sequence B)
- H2BC8 (H2B clustered histone 8)
- ADD3 (adducin 3)
- TRA2A (transformer 2 alpha homolog)
- IFITM1 (interferon induced transmembrane protein 1)
- HCLS1 (hematopoietic cell-specific Lyn substrate 1)
- MMP12 (matrix metallopeptidase 12)
- CELF2 (CUGBP Elav-like family member 2)
- ZNF91 (zinc finger protein 91)
- PIK3R1 (phosphoinositide-3-kinase regulatory subunit 1)
- MXI1 (MAX interactor 1, dimerization protein)
- AUTS2 (activator of transcription and developmental regulator AUTS2)
- PITPNC1 (phosphatidylinositol transfer protein cytoplasmic 1)
- PEG3 (paternally expressed 3)
- EREG (epiregulin)
- PLBD1 (phospholipase B domain containing 1)
- ITGA4 (integrin subunit alpha 4)
- BEX1 (brain expressed X-linked 1)
- TNFAIP3 (TNF alpha induced protein 3)
- AOC1 (amine oxidase copper containing 1)
- ZNF331 (zinc finger protein 331)
- ABCA1 (ATP binding cassette subfamily A member 1)
- CEP350 (centrosomal protein 350)
- MAOA (monoamine oxidase A)
- RFTN1 (raftlin, lipid raft linker 1)
- AHSG (alpha 2-HS glycoprotein)
- EXPH5 (exophilin 5)
- ADM (adrenomedullin)
- FABP1 (fatty acid binding protein 1)
- CST7 (cystatin F)
- SRGN (serglycin)
- LAMC2 (laminin subunit gamma 2)
- DDIT3 (DNA damage inducible transcript 3)
- IL2RG (interleukin 2 receptor subunit gamma)
- NRIP3 (nuclear receptor interacting protein 3)
- SLC26A2 (solute carrier family 26 member 2)
- RCBTB2 (RCC1 and BTB domain containing protein 2)
- MARCHF6 (membrane associated ring-CH-type finger 6)
- RASGRP1 (RAS guanyl releasing protein 1)
- GBE1 (1,4-alpha-glucan branching enzyme 1)
- ADH5 (alcohol dehydrogenase 5 (class III), chi polypeptide)
- CXCL8 (C-X-C motif chemokine ligand 8)
- ZIC1 (Zic family zinc finger 1)
- GSDME (gasdermin E)
- CDK14 (cyclin dependent kinase 14)
- TXNIP (thioredoxin interacting protein)
- GADD45B (growth arrest and DNA damage inducible beta)
- TRBC1 (T cell receptor beta constant 1)
- ACOT13 (acyl-CoA thioesterase 13)
- CREB1 (cAMP responsive element binding protein 1)
- TTC3 (tetratricopeptide repeat domain 3)
- IGKV1-5 (immunoglobulin kappa variable 1-5)
- IGKV4-1 (immunoglobulin kappa variable 4-1)
- RBP4 (retinol binding protein 4)
- TF (transferrin)
- PRPF4 (pre-mRNA splicing tri-snRNP complex factor PRPF4)
- NFATC3 (nuclear factor of activated T cells 3)
- ERBB4 (erb-b2 receptor tyrosine kinase 4)
- AAK1 (AP2 associated kinase 1)
- GPRC5A (G protein-coupled receptor class C group 5 member A)
- SERPINA1 (serpin family A member 1)
- HES1 (hes family bHLH transcription factor 1)
- KLF9 (KLF transcription factor 9)
- CCL20 (C-C motif chemokine ligand 20)
- IGLV2-23 (immunoglobulin lambda variable 2-23)
- ITM2A (integral membrane protein 2A)
- WAC (WW domain containing adaptor with coiled-coil)
- SRPRA (SRP receptor subunit alpha)
- G0S2 (G0/G1 switch 2)
- SLC39A8 (solute carrier family 39 member 8)
- FHL1 (four and a half LIM domains 1)
- PLCB1 (phospholipase C beta 1)
- CDKN1B (cyclin dependent kinase inhibitor 1B)
- CAV1 (caveolin 1)
- CHI3L1 (chitinase 3 like 1)
- DEPTOR (DEP domain containing MTOR interacting protein)
- CLEC2B (C-type lectin domain family 2 member B)
- IRS1 (insulin receptor substrate 1)
- CADM1 (cell adhesion molecule 1)
- IGKC (immunoglobulin kappa constant)
- XIST (X inactive specific transcript)
- CCL5 (C-C motif chemokine ligand 5)
- ALDH5A1 (aldehyde dehydrogenase 5 family member A1)
- ENO2 (enolase 2)
- STC2 (stanniocalcin 2)
- FOXC1 (forkhead box C1)
- ESR1 (estrogen receptor 1)
- GNAI1 (G protein subunit alpha i1)
- ROBO1 (roundabout guidance receptor 1)
- CFLAR (CASP8 and FADD like apoptosis regulator)
- LRRC17 (leucine rich repeat containing 17)
- BTG2 (BTG anti-proliferation factor 2)
- CTSV (cathepsin V)
- STK10 (serine/threonine kinase 10)
- TBX3 (T-box transcription factor 3)
- RBP1 (retinol binding protein 1)
- HSPA6 (heat shock protein family A (Hsp70) member 6)
- LCN2 (lipocalin 2)
- C6orf62 (chromosome 6 open reading frame 62)
- HP (haptoglobin)
- PCDH7 (protocadherin 7)
- BID (BH3 interacting domain death agonist)
- SEC14L1 (SEC14 like lipid binding 1)
- TBC1D5 (TBC1 domain family member 5)
- NEAT1 (nuclear paraspeckle assembly transcript 1)
- NTRK2 (neurotrophic receptor tyrosine kinase 2)
- COL4A5 (collagen type IV alpha 5 chain)
- ITM2C (integral membrane protein 2C)

Down-regulated or lower (92):
ACLY, ACTB, ADIRF, AKR1B10, AKR1C3, AKT1, ALDH1A1, ANXA7, ARPC1B, ASNS, B4GALT5, BICC1, BST2, CASC3, CCDC47, CD24, CD81, CDC25B, CDK1, CIRBP, CKS1B, CLU, CREG1, CRIP2, CSE1L,
CTTN, CXCL12, CXCL13, CYP1B1, DAG1, DCK, DDX3Y, DEGS1, DHCR24, DNAJA3, E2F2, EFEMP1, EIF1AY, ELOVL1, FASN, FGFR2, FXYD2, GALE, GDI2, ICMT, INHBB, ITGB5, JPT1, JPT2, KCNE4,
KMO, KRT19, KRT7, KRT8, LIMCH1, MRPL12, NFIB, NKX3-1, NME3, NPY1R, P4HB, P4HTM, PDE10A, PGRMC1, PNP, PPA1, PRSS2, PSAP, PSCA, PTGDS, RAI14, RARRES1, RPS4Y1, RRM2, S100A7,
S100A9, SCAND1, SCD, SHC1, SKIC8, SLC6A8, SPINT2, SREBF1, SYNGR2, TAGLN2, TAX1BP3, TIMM17B, TM9SF3, TOP2A, TSPAN4, TXLNA, UBE3C
